CRCGN015_HEPG2_48H:H17
Homo sapiens, Harmonizome dataset Carcinogenome Chemical Perturbation Carcinogenicity Signatures

2-(chloromethyl)pyridine.hcl 33.15 um perturbation at 48 h in HEPG2 (Carcinogenome)

Set type: small molecule perturbation
Association: gene-small molecule perturbation associations by differential expression of gene following small molecule perturbation
Measurement: gene expression by L1000 assay

Increased expression (3):
- SCRN1 (secernin 1)
- HMGA2 (high mobility group AT-hook 2)
- PFKL (phosphofructokinase, liver type)

Decreased expression (5):
FASTKD5, S100P, HACD3, PLS1, COX10
